# CPC012 A549 6H-vu0418946-2-10.0

Organism: Homo sapiens
Source: Enrichr library LINCS L1000 Chem Pert
Set type: genes differentially expressed after treatment with a drug or compound
Resource: https://clue.io/

Up-regulated or higher (112):
ABCA4, ACVR1, ADCY2, ADH5, ANXA4, APC2, APEH, APOE, ARHGEF3, ASB4, ATG5, ATN1, ATXN10, BAZ2A, BIRC2, BTBD3, C5, CAMTA1, CBLL1, CCDC144A, CCL25, CCNB2, CDC42EP1, CDK10, CGREF1,
CH25H, CHRNA9, CLDN7, COL4A3, COLGALT2, CORIN, CPD, CUL9, DBP, DEFB1, DIPK2B, DLEC1, ECEL1, ECHDC2, ERAL1, ERG, ESR1, ETV2, EZH2, FAM182B, FBXL12, FKBP1A, FLJ42627, FOXG1, GHR,
GJB5, GLUL, GPATCH1, GRIK1, GRN, GTF2H3, HS3ST3A1, HTR5A, IFT122, IGF1R, IGFBP1, ITGA4, ITGB3, ITPR1, KIF5C, KIRREL1, LIMCH1, MOCS2, MTHFD2, MTMR4, MTMR7, NKAPD1, NOS3, NOSIP, NPHP4,
NR2F6, NUP93, PATJ, PAX4, PCLAF, PLCE1, PLS1, PMPCA, PPARG, PSMB8, PTK2B, RAP1GAP, RASGRP2, RHOV, RNH1, RPAIN, SIRT3, SLC1A4, SLC5A6, SNCA, SORBS3, SPR, ST3GAL6, STIMATE, TANK,
TBXA2R, TCP11L1, TLCD3A, TRIM13, UGT8, UTP25, VIPAS39, WASHC3, XIST, ZC3H7B, ZNF821, ZNF83

Down-regulated or lower (54):
- NMT1 (N-myristoyltransferase 1)
- ZNF862 (zinc finger protein 862)
- CENPC (centromere protein C)
- XBP1 (X-box binding protein 1)
- ELMO1 (engulfment and cell motility 1)
- GTF2E2 (general transcription factor IIE subunit 2)
- RPA2 (replication protein A2)
- CCDC33 (coiled-coil domain containing 33)
- TFDP1 (transcription factor Dp-1)
- OXCT1 (3-oxoacid CoA-transferase 1)
- DAXX (death domain associated protein)
- ABCE1 (ATP binding cassette subfamily E member 1)
- EID1 (EP300 interacting inhibitor of differentiation 1)
- CHD3 (chromodomain helicase DNA binding protein 3)
- NALF2 (NALCN channel auxiliary factor 2)
- EML3 (EMAP like 3)
- DYNC2LI1 (dynein cytoplasmic 2 light intermediate chain 1)
- MELK (maternal embryonic leucine zipper kinase)
- EED (embryonic ectoderm development)
- ARHGAP25 (Rho GTPase activating protein 25)
- NR2C2 (nuclear receptor subfamily 2 group C member 2)
- CYFIP2 (cytoplasmic FMR1 interacting protein 2)
- EGFR (epidermal growth factor receptor)
- CSPG4 (chondroitin sulfate proteoglycan 4)
- SGCB (sarcoglycan beta)
- AKAP13 (A-kinase anchoring protein 13)
- C6orf62 (chromosome 6 open reading frame 62)
- PGM1 (phosphoglucomutase 1)
- DLK2 (delta like non-canonical Notch ligand 2)
- FERMT2 (FERM domain containing kindlin 2)
- ALDOB (aldolase, fructose-bisphosphate B)
- JMJD6 (jumonji domain containing 6, arginine demethylase and lysine hydroxylase)
- HFE (homeostatic iron regulator)
- ZNF586 (zinc finger protein 586)
- CASP3 (caspase 3)
- CEACAM5 (CEA cell adhesion molecule 5)
- GFI1B (growth factor independent 1B transcriptional repressor)
- AURKA (aurora kinase A)
- CALCRL (calcitonin receptor like receptor)
- STAT5B (signal transducer and activator of transcription 5B)
- MYL9 (myosin light chain 9)
- CACNA1I (calcium voltage-gated channel subunit alpha1 I)
- DOCK6 (dedicator of cytokinesis 6)
- ACOX1 (acyl-CoA oxidase 1)
- AOX1 (aldehyde oxidase 1)
- PHC1 (polyhomeotic homolog 1)
- AGGF1 (angiogenic factor with G-patch and FHA domains 1)
- CASKIN2 (CASK interacting protein 2)
- ATP8B4 (ATPase phospholipid transporting 8B4 (putative))
- AP1S2 (adaptor related protein complex 1 subunit sigma 2)
- GP2 (glycoprotein 2)
- CHST3 (carbohydrate sulfotransferase 3)
- CR2 (complement C3d receptor 2)
- DNAJC4 (DnaJ heat shock protein family (Hsp40) member C4)
